Organism: Rattus norvegicus
Source: Enrichr library TG GATES 2020
Set type: genes differentially expressed in rat or human cells and tissues after a compound
Resource: https://toxico.nibiohn.go.jp/english/

Genes (196):
Larp1b, Slc29a3, Trmt61a, Nceh1, Klf11, Klf12, Gpd2, Hes1, Herpud1, LOC100912167, Txnip, Acot1, LOC102550606, Dnajb9, Tor3a, Acot2, Hexim1, Pdp2, Irs2, Cdk1, Slc19a2, Tsc22d1, Homer1, Rapgef5, Agl,
Itsn2, Cd320, Dusp5, Prkab1, Pprc1, Xiap, Tnfrsf12a, Tcf7l2, Pdk4, LOC102554026, Dhcr7, Plekhh1, Arhgap24, Eif1a, Sgms1, Tshz1, Nol8, Dact2, Bbs2, Klhdc7a, Slc38a3, Grem2, Ppcs, Ints6, Tubb5,
Bfar, Mki67, Ccnl2, Mdfic, Avpr1a, Nim1k, Nfkbia, Colq, Gadd45a, Tmem268, Rab40b, Pxmp4, Fnip2, Tgif1, Ccnd1, Acot3, Vnn1, Slc25a42, Zfp292, LOC100909928, Inhba, Hmgcr, Siah2, Snx21, Plin2,
Crebl2, Klf10, Pank1, Tuba4a, Pnisr, Gpcpd1, Slc22a23, Gadd45g, Eef1akmt2, Elovl6, Hacl1, Ddit4, Nr1d2, Ccna2, Plk2, Gtpbp4, Sgk1, Qpct, E2f2, Acyp1, Tmem79, Adipor2, Ankrd44, Sun2, Topbp1,
G0s2, Ppan, Onecut2, Dapk1, Ppp2r5e, Etfbkmt, Fitm2, Enc1, Dipk2a, Yeats4, Nfat5, Zfp697, Zbtb1, Tspyl4, Pmepa1, Lpcat3, Riox1, Klf15, Ppm1k, Slc34a2, ZFP750, Rbm47, Gar1, Optn, Ppp2r1b,
Nop58, Nr1d1, Map2k6, Spsb4, Lrrfip1, Paqr7, Cyp4a3, Lyz2, Slc25a10, Rab30, Ech1, Gde1, Herc3, LOC102546784, Ehhadh, Uqcc6, Pomk, Lancl1, Peli2, Slc41a2, Rapgef4, Aig1, Per2, Cldn10, Myd88,
Oaf, Stk24, Tubb2a, Gnmt, Junb, Ppp2r2d, Irak2, Acot12, Zfhx3, Pld1, Pex11a, Whamm, Cobll1, Il4r, Lmnb1, Cyp4a1, Ppp1r3b, Foxo1, Bcl6, Hsdl2, Egr1, Acot4, Crat, Rrs1, Lactb2,
Slc22a5, Cacna2d3, Simc1, Rnpc3, Olr59, Plin5, Zfp420, Nifk, Eci1, Iqsec1, Rfx7, Angptl4, Cpt2, S1pr1, Hdc, Lilra5, Gck, Epha2, Tmem11, Rab3ip, Creb3l3

Gene set: 3hr ibuprofen
